Organism: Homo sapiens
Source: Harmonizome dataset CMAP Signatures of Differentially Expressed Genes for Small Molecules
Set type: small molecule perturbation
Association: gene-small molecule associations by differential expression of gene following small molecule perturbation
Measurement: gene expression by microarray

Increased expression (98):
CSF1R, ADGRL3, DAGLA, TRMO, SLC46A3, SH3BP2, FGF2, DHRS12, DNAJC4, BCL11B, DST, SFTPB, RGS5, TMEM8B, SYT17, TUBGCP2, PDLIM4, LY6G6C, MBD3, ERCC1, SIRT6, NKIRAS2, ERMAP, SLC25A23, SEMA5A,
MBTD1, RPS6KB1, HERC4, TLE4, COL7A1, RDH11, SCAF4, TMEM63A, EDEM3, MMP3, CLCA1, IRF1, LHX2, CACNB3, IFI6, LRP1, ACSL4, KIF5C, STAG3L4, GAS7, GPER1, RUSC2, KRIT1, TRIM23, VPS33A,
RNF19A, S100A11, KLF3, TMC7, ARID3B, SPSB3, RNF125, BAZ1B, RARG, GP1BA, RAB28, NFKB2, CYLC1, ROGDI, LRP12, CAV2, MXD4, KRT6B, MED16, FXR2, ZNF84, FLT1, MAPK7, BRWD1, SPIDR,
OPA3, OSBPL10, SKP2, MTAP, SOX2, CLEC16A, TYRO3, WNT7A, RFK, NFX1, SMARCD3, XRCC4, PLEKHO1, OAS1, DNAJB14, PCOTH, BCL11A, PTPRF, ALDH3B1, S100A14, TSR3, TRMT2A, ZFP30

Decreased expression (99):
ACIN1, ALKBH4, AP4M1, APBB3, BCL9, BCORL1, BPNT2, BRAF, CALCOCO1, CBL, CCDC25, CCNO, CDC37L1, CDC45, CDK9, CLDN14, CLDN15, CNGB3, CNN2, COCH, CRYBB2P1, CUL9, DDN, DDX60, DYSF,
EPHA4, FAM50B, FARP2, FIRRM, GNAZ, GPATCH3, GSTM1, H2AC13, HDHD3, HOOK2, HOXA4, HOXC4, HPS6, IFIT2, IFNAR1, LONRF3, LPAR3, LPAR4, MANBA, MATCAP2, MBL1P, MMACHC, MON1B, MPP3, MXRA8,
MYL5, NAG18, NCS1, NDUFAF7, NOC4L, NPR3, P2RX5, PACS1, PAQR4, PARD6A, PCSK7, PIP5K1C, PROSER1, PRR14L, PSKH1, PTCD2, PUS7L, RASSF1, RBM42, RGS20, RHBDF2, RNF146, RNF25, RNF31, ROBO3,
SLC2A6, SLC35A1, SNIP1, SOD3, SPEG, ST6GALNAC2, STAG3, STAG3L1, SUPT5H, TMCC2, TRAPPC14, TRIM66, TRMU, TSC22D4, TSPYL2, TUBA3C, UNC119, WNT10B, ZNF222, ZNF230, ZNF273, ZNF33B, ZNF671, ZNF862

Gene set: meclofenamic acid-7280
